# Ethanol-6000 mg/kg in Saline-Rat-Liver-3d

Organism: Rattus norvegicus
Source: Enrichr library DrugMatrix
Set type: genes differentially expressed in rat or human cells and tissues after a compound
Resource: https://ntp.niehs.nih.gov/drugmatrix/

Up-regulated or higher (323):
Aadac, Abca8a, Acaa1b, Acaa2, Acadl, Acat1, Acp2, Acsl4, Acsm2, Acta2, Adh4, Adi1, Adtrp, Auh, Agxt2, Akap4, Akr1c14, Akr1d1, Akr7a3, Alb, Aldh3a2, Ang, Apoa1, Apoa5, Apoe,
Araf, As3mt, Asic3, Atp5f1a, Atp5mc3, Atp5mf, Atp5pb, Baat, Bcap31, Bcas2, Btf3, C15h14orf93, C18h18orf32, C1s, C2, C3, C4bpa, C9, Calhm2, Cavin3, Ccl22, Cct2, Cd320, Cd3d, Cfi,
Churc1, Ciao2a, Cisd1, Cmbl, Cnep1r1, Cnn3, Col18a1, Cox5a, Cox7b, Cp, Cpb2, Cpt1a, Crot, Cth, Cycs, Cyp17a1, Cyp3a23-3a1, Cyp51, Dars1, Dazap1, Ddx6, Decr1, Desi2, Dhrs3, Dph3,
Dram2, Dstn, Dus1l, Ebpl, Eci3, Eef1b2, Eef1g, Ehhadh, Eif2s2, Eif4ebp1, Elfn2, Emc3, Ephx1, Etfb, F5, Fabp7, Fam180a, Fetub, Fgb, Fmo5, Ftcd, Fth1, Fthl17a, Furin, G0s2,
Gadd45gip1, Gch1, Gclm, Gdi2, Gemin6, Glyatl2, Gne, Gnpnat1, Grpel1, Gsr, Gsta2, Gsta3, H2az2, Hadhb, Hand1, Herpud1, Hibadh, Hnrnpf, Hp, Hrg, Hsbp1, Hsd17b10, Hsd17b2, HSD3B, Hspa8,
Hspb8, Hspe1, Iah1, Iars1, Icam1, Idi1, Igfbp2, Immt, Irf7, Irf9, Isg20l1, Itih3, Itih4, Jade1, Katnbl1, Kcna2, Klkb1, Kmo, Kmt2b, Lamtor2, Lcat, Ldhal1, LOC100910973, LOC682217, LOC685548,
Lrp11, Ltap1, Luc7l2, Mamdc2, Map3k12, Mbl1, Mgst1, Micos10, Mmrn2, Mrpl15, Mrpl17, Mrpl18, Mrpl32, Mrpl53, Mrpl9, Mrps7, Msmo1, Mtch2, Mtss1, Mxd4, Myadm, Myd88, Naxd, Ndufa5, Ndufb8,
Ndufs2, Nfe2l2, Nme2, Nnt, Npc2, Npm1, Nr0b2, Nr1h3, Nr1i2, Nsdhl, Nubp1, Nudt4, Nudt7, Nupr1, Oas1k, Olfml1, P4hb, Pabir1, Pbld1, Peli1, Pfdn5, Pfkfb1, Pgcka1, Pgrmc1, Pias4,
Pigr, Pigu, Pilrb2l2, Plac8, Plau, Pold4, Polr2i, Pon2, Pop5, Ppcs, Ppp1ca, Prdx1, Prodh1, Psat1, Psma2, Psma6, Psmb10, Psmb4, Psmb7, Psmd3, Psmd6, Rack1, Ran, Rbm25l1, Retsat,
RGD1561181, RGD1565157, RGD1565889, Rida, Rnase4, Rnls, Rpl10, Rpl10a, Rpl18, Rpl23, Rpl29, Rpl32, Rpl35a, Rps10, Rps11, Rps17, Rps19, Rps20, Rps3a, Rps5, Rps6, Rps8, Rpsa, Rrbp1, Sar1b,
Sc5d, Sdc2, Sdf2l1, Sdhd, Sec11a, Sec11c, Selenof, Serpina10, Serpina3c, Serpina7, Serpind1, Slc10a1, Slc15a3, Slc25a20, Slc25a33, Slc27a2, Slc37a4, Slc38a4, Slc66a2, Slc6a13, Smad5, Smim14, Snrpel1, Snx5, Sod1,
Spp2, Stap2, Stard10, Stmp1, Suclg1, Sult1b1, Sult1e1, Tarbp2, Tbca, Tgoln2, Timm13, Timm23, Timm8a1, Tm4sf4, Tmbim6, Tmed2, Tmem126a, Tmem14c, Tmem205, Tmem256, Tmem9b, Tns1, Tram1, Trap1, Tusc3,
Txn1, Txndc12, Ube2l6, Ubqln1, Ugp2, UGT1A6, Ugt2b15, Unc5a, Upb1, Uqcc2, Uqcrh, Usf2, Usp18, Utp4, Vdac3, Vkorc1, Vmp1, Vps29, Vtn, Wbp1l, Wfdc2, Whrn, Xirp1

Down-regulated or lower (277):
Abcb11, Abcb6, Abcc2, Abcc6, Acly, Acox2, Adh1c, Adhfe1, Adora3, Ahcy, Ak3, Akr1a1, Alad, Alas2, Alcam, Aldh6a1, Ammecr1l, Ankrd13c, Ap2m1, Apoa2, Apoc1, Apoo, Arap1, Asxl1, Tat,
Atp1b1, Atp5mc1, Atp6v0b, Avpr1a, Azgp1, Banf1, Bckdhb, Bkgd, Bnip3l, Bsg, C13h1orf115, C1qbp, C5l1, Ca3, Ca5a, Capn15, Cbs, Ccdc126, Ccl6, Ccz1, Cd14, Cdc50a, Cdh1, Cdipt, Cdo1,
Cela1, Ces1c, Chst10, Cib1, Cisd3, Cldn3, Clp1, Comt, Copz1, Cox19, Cpq, Crem, Csad, Csrp1, Ctdsp1, Ctla2a, Ctsf, Cul3, Cxcl12, Cyp1a2, Cyp2c11, Cyp2c22, Cyp2c6, Cyp2e1, Cyp2f4,
Cyp3a18, Cyp7a1, Dab2ip, Dapk1, Dcxr, Ddc, Depp1, Dgat2, Dhrs1, Dnase1l3, Dusp2, Dusp3, Dynlt3, Ece1, Echdc2, Eef2, Eif5, Emc10, Ethe1, Etnk1, F10, Faap24, Fads2, Fahd2a, Fasn,
Fcna, Fmo1, G6pc1, Gamt, Gbe1, Gck, Gckr, Gjb1, Glod5, Gnmt, Gpat4, Gstp1, Gstt3, Gucy1b2, Haao, Hal, Hao2, Hmga2, Hmgn1, Hnrnpm, Hsd17b6, Hspa5, Ifngr1, Inhbe, Insig2,
Ip6k1, Isca2, Itpa, Pnp, Kmt5c, Lcn2, Ldha, Lhpp, Litaf, Lman1, LOC100125365, LOC120101643, LOC679725, Lypla2, Macrod1, Manba, Maob, Map2k5, Marchf6, Mat1a, Med1, Mgat3, Mgat4b, Mif, Mmp2,
Mocs1, Mpc1, Mpnd, Mrpl16, Mst1, Mtarc1, Mtarc2, Napa, Ncl-ps1, Ndufb10, Nipsnap1, Nlgn2, Nop9, Nos2, Notch2, Nr1h4, Nrbp2, Nrep, Nsun2, Numb, Orm1, Pah, Papss1, Papss2, Pck1,
Pdia4, Pdia5, Pecr, Pgam1, Pgap6, Phb2, Pitpnb, Pkig, Pklr, Plcg1, Plpp3, Plrg1, Pmpca, Pmvk, Pnrc1, Pon1, Popdc2, Ppp1r3c, Ppp4r3a, Prlr, Prodh2, Prph, Psma1, Psmc2, Psmc4,
Psme1, Psmg1, Pts, Pttg1ip, Pxmp2, Rab29, Rab38, Rarres2, Rbis, Rbm10, RGD1309362, RGD1564906, Rheb, Rhot1, Rnf10, Rnf8, Rnpep, Rpl12, Rpl6, Rps15, Scn4a, Sdhb, Sds, Sec22b, Selenbp1,
Selenop, Selenow, Serp1, Serpina3m, Serpina3n, Serping1, Sert1, Shmt2, Slc25a25, Slc46a1, Sparc, Ssr2, St3gal6, Stac3, Stx5, Sult1a1, SULT1C1, Sumo3, Sypl1, Tacr1, Tars1, Tcp1, Tent2, Tle5, Tmed10,
Tmed7, Tmed9, Tmem135, Tmem176a, Tnf, Tnfsf12, Tsen34, Tsku, Tst, Tyrobp, Ube2f, Ubl3, Ugdh, Urod, Use1, Uso1, Vdac2, Vegfa, Vps51, Vrk3, Wbp2, Wdr83os, Xpo7, Ybx3, Zfand6,
Zfp36l1, Znrf1
